CPC008 VCAP 6H-ncgc00165193-01-10.0
Homo sapiens, Enrichr library LINCS L1000 Chem Pert

Set type: genes differentially expressed after treatment with a drug or compound
Resource: https://clue.io/

Up-regulated or higher (45):
RASGRP2, TAF1A, P4HA2, COPZ2, APOE, GYPA, ILK, FGA, SKP1, ALDOB, DPM2, APBB2, IGFBP1, CFH, ADCK2, ODR4, BAX, MAN2B1, GOLGA1, TCP11L1, DYRK2, FYN, RAD50, ADCYAP1, ARID1A,
VAPB, AURKA, LAMA1, SZRD1, HDGFL3, ADAM20, CCND2, H2BC4, EI24, ACKR4, WASHC3, TCF12, C1orf116, CLEC16A, HEXIM1, TAF6, CELSR3, INKA2, WWC2, PKP3

Down-regulated or lower (42):
- TRAPPC6A (trafficking protein particle complex subunit 6A)
- CLEC7A (C-type lectin domain containing 7A)
- SMNDC1 (survival motor neuron domain containing 1)
- RPN1 (ribophorin I)
- ASB8 (ankyrin repeat and SOCS box containing 8)
- ALX3 (ALX homeobox 3)
- CDC42 (cell division cycle 42)
- SEC61A2 (SEC61 translocon subunit alpha 2)
- MACF1 (microtubule actin crosslinking factor 1)
- BCR (BCR activator of RhoGEF and GTPase)
- ALDOA (aldolase, fructose-bisphosphate A)
- CLEC1B (C-type lectin domain family 1 member B)
- EPS8L2 (EPS8 signaling adaptor L2)
- FBXO11 (F-box protein 11)
- YRDC (yrdC N6-threonylcarbamoyltransferase domain containing)
- ARHGAP33 (Rho GTPase activating protein 33)
- CTSE (cathepsin E)
- CD81 (CD81 molecule)
- ACSF2 (acyl-CoA synthetase family member 2)
- CLIC3 (CLIC family member 3)
- CREB1 (cAMP responsive element binding protein 1)
- GPR161 (G protein-coupled receptor 161)
- CCHCR1 (coiled-coil alpha-helical rod protein 1)
- TIMM9 (translocase of inner mitochondrial membrane 9)
- AKT3 (AKT serine/threonine kinase 3)
- HLA-DRA (major histocompatibility complex, class II, DR alpha)
- PCM1 (pericentriolar material 1)
- FKBP4 (FKBP prolyl isomerase 4)
- PGRMC1 (progesterone receptor membrane component 1)
- HBB (hemoglobin subunit beta)
- ALDH9A1 (aldehyde dehydrogenase 9 family member A1)
- KDSR (3-ketodihydrosphingosine reductase)
- LYRM1 (LYR motif containing 1)
- RBM6 (RNA binding motif protein 6)
- PROS1 (protein S)
- LHX1 (LIM homeobox 1)
- ULK2 (unc-51 like autophagy activating kinase 2)
- SNHG20 (small nucleolar RNA host gene 20)
- SNTB2 (syntrophin beta 2)
- CCL5 (C-C motif chemokine ligand 5)
- NPR2 (natriuretic peptide receptor 2)
- UBE3C (ubiquitin protein ligase E3C)
